Organism: Mus musculus
Source: Enrichr library RNAseq Automatic GEO Signatures Mouse
Set type: genes differentially expressed between conditions of a GEO RNA-seq study

Up-regulated or higher (250):
4933402D24Rik, 4933424G06Rik, Abca6, Abca7, Abcb9, Abhd17b, Ace2, Aco1, Acy3, Adck1, Adgra1, Adnp, Alg9, Alpk2, Anln, Anxa8, Apba1, Apod, Appbp2, Arhgap44, Arhgef28, Arid5b, Armc10, Astn1, Bco2,
Bin1, Btnl10, Cadps, Ccdc121, Ccdc66, Cdh19, Cdk14, Cdk6, Cdkn1a, Cebpd, Cetn4, Cfap68, Chl1, Chml, Chrna4, Cldn12, Cmtm3, Cnih4, Cnmd, Cntn1, Cntnap5b, Cog8, Coq7, Cux1, Cyp20a1,
Cyp4f16, Cyp4v3, Depdc5, Dlat, Dlc1, Dnah14, Dnah8, Dnajb6-ps, Dock9, Dpy19l1, Dyrk3, Eno1, Errfi1, Etv1, Ezr, F10, Fam110d, Fam149a, Fastkd2, Fgfr3, Fhdc1, Fmn1, Fmnl2, Fndc4, Folh1,
Fosl1, Ftl1-ps1, Fundc2b, Gabra5, Galnt15, Gbp11, Gbp8, Gimap9, Glb1, Glo1, Glo1-ps, Gm10259, Gm12345, Gm13680, Gm14295, Gm14296, Gm16503, Gm19026, Gm20637, Gm2541, Gm3543, Gm3573, Gm38364, Gm4181, Gm5069,
Gm6166, Gm6877, Gm7832, Gm9791, Golm1, Gpr55, Gpt2, Grb14, Guca1b, Gzmk, Hadhb-ps, Hapln4, Hipk2, Hjurp, Cpd, Hps3, Hr, Hsd17b12, Hspa12b, Htr3a, Ica1l, Idnk, Ift172, Il17rb, Il1rap,
Rif1, Irak2, Itgam, Itpkb, Itpr2, Jak3, Kcna6, Kcnj10, Kcnj3, Kcnn2, Klhl7, Krcc1, Lefty1, Lgi2, Lypd6, Lyplal1, Man2b2, Med1, Mettl22, Mindy2, Mobp, Mrc2, Mroh8, mt-Nd5, mt-Nd6,
Mta3, Mtmr10, Mup-ps28, Naaladl2, Ncoa4, Ndufc1, Neb, Nectin4, Nip7, Npc1, Npsr1, Nrip3, Nudt4, Nudt6, Nvl, Nwd1, Nxpe2, Nxpe4, Osbpl5, Pced1a, Pdcl, Pde12, Pex19, Pkd2l1, Pkp4,
Pla2g4e, Plaa, Plekhh3, Polr1f, Ppm1l, Ppp2r5b, Prob1, Prxl2b, Psma8, Ptgs1, Ptpn20, Ptpn4, Rad21, Rapgef4, Rassf5, Rassf6, Rb1cc1, Rbks, Rcbtb2, Rnf11, Rpl35a, Rps13, Rps15a-ps7, Rubcnl, Scg5,
Sclt1, Sec62, Sell, Sema3a, Setd7, Sfmbt1, Shc3, Shld2, Six4, Skap1, Slc25a26, Slc35a5, Slc5a11, Smyd3, Snx9, Sord, Sptlc2, Stk24, Stk39, Stx3, Suclg2, Synj2, Tbc1d19, Tcp11l1, Tent2-ps1,
Thsd4, Tmem116, Tmem163, Tmem229b, Tmem43, Tmem44, Tnfrsf8, Tns4, Tspan11, Ubc, Upp2, Utp14b, Vinac1, Vti1a, Wdr11, Wdr83, Wfikkn1, Zc2hc1a, Zfp488, Zfp7, Zfp719, Zfp968, Zfp973, Zfp984, Zfpm2

Down-regulated or lower (250):
Kri1 Pam16 Atraid Iigp1 Srsf3-ps Tmem60 Mettl6 Nub1 Rpl35a-ps3 Gnpnat1 Abcc1 Phf1 Pold3 Kctd14 Gm5124 Farsb A130006I12Rik Drc1 Hirip3 B230217C12Rik Far2 Dhx35 Ttc8 Omp Gm10243
Gm9057 Glt8d1 Gm4735 Dcp1b Rpl35a-ps2 BC049715 Txndc11 Plk1 Wdr4 Ankmy2 Snrnp70 Dvl2 Bbip1 Syce2 Gm7707 Tagln Ccdc14 Rad52 Mpeg1 Rasgrp2 Mttp Cbr3 Mcm5 Arglu1 Rps13-ps1
Sgsm2 AC182748.2 Trmt9b B230307C23Rik B9d1 E230025N22Rik Lmtk3 Tgfbr3 Ctss Parg A630010A05Rik Ccdc88c Shfl Rps6kb2 Plk4 Emp2 Gmpr Rpap2 Plk5 Sec23ip Rfxank Nom1 Rpl35a-ps6 Hars2 BC026585
Mpv17 Nt5dc2 4930503L19Rik Mtrfr Ric8b Pot1b Dlx6 TAZ Cfap97 Hnrnph3 Crybg2 Tmem70 Pusl1 Akap8l Bin2 Scel Capn3 Fblim1 H2-K1 Trmt5 Srrm1 Ssh3 Cep89 Trim41 Tnip2
Il1a Gm5617 S100b Plcg1 Fam117b Nadsyn1 Rps2-ps6 C5ar1 P2rx1 Csnk2a1 Ppox Nrep Terf1 Ddhd1 Rsl1 Cd72 Poldip3 Slc18a1 Opn4 Ift46 Nicol1 Mbd2 Xrcc6 Bms1 Serpine1
Intu 5033404E19Rik Tstd1 Gm20716 Tubb6 Atf7ip Atg16l2 Chchd1 Slc16a11 Pycard Xndc1 Asic4 Prxl2a Dnajc2 Tor3a Adissp Gm13991 Tsc2 Ttc13 Mllt6 Adam7 Numa1 Gm9442 Ubp1 Cystm1
Pik3cd Il7r Ints13 Dpm1 Atp8b2 Cfap36 Hspa9 Gsdme Gm12503 Bbs7 Ing4 Ddx47 Gm42933 Qtgal Pigs Nelfa Usf1 Acaa1a Prpsap1 Brd8dc Gm13123 Tmem273 Scn3b Akap8 Ccdc59
RP23-281F13.1 Mul1 B4galt3 Gramd4 Hnrnpl Bfar Abcb8 Aldh7a1 Khsrp Selenoi Prmt9 Riok3 Ftl1 Timm9 Cox15 AA413626 Als2 Rbm22 Selenok Rbis Tent2 Clec5a Chpf2 Fabp5 Gm10548
Twnk Gm43058 Ears2 Dhdh 1700048O20Rik Hps4 Cd47 Ramacl Serpinb6a Gm9625 Gm7887 Gm16044 Ercc6 Prelid3a Gnptg Abcb1b Slamf9 Bccip Per3 Lrpap1 Mgat5b Acvrl1 Chmp7 Noazfp Gm5900
Fancc C1qc Uqcc3 Srsf4 Zfp869 Zfp811 Gm10167 Onecut2 Pdxdc1 Borcs8 Slc5a6 Tmem198b Gatad1 Slc25a51 Meis2 Rpl35a-ps4 Zfp791 Ncoa4-ps Wdfy1 Dglucy Lcp1 Mcmdc2 Ppif Gm2427 Ccnb2-ps

Set: Effect Amphetamine Overactive Lines GSE117045 2
Study: GSE117045
